Organism: Homo sapiens
Source: Harmonizome dataset LINCS L1000 CMAP Chemical Perturbation Consensus Signatures
Set type: small molecule perturbation
Association: gene-small molecule associations by differential expression of gene following small molecule perturbation
Measurement: gene expression by L1000 assay

Increased expression (50):
- PLCB3 (phospholipase C beta 3)
- CHMP2A (charged multivesicular body protein 2A)
- GNAI1 (G protein subunit alpha i1)
- CRH (corticotropin releasing hormone)
- CLTCL1 (clathrin heavy chain like 1)
- CHMP4A (charged multivesicular body protein 4A)
- SIK1 (salt inducible kinase 1)
- GAGE1 (G antigen 1)
- TRMT112 (tRNA methyltransferase activator subunit 11-2)
- IL18R1 (interleukin 18 receptor 1)
- CAMKMT (calmodulin-lysine N-methyltransferase)
- HBS1L (HBS1 like translational GTPase)
- SLC20A1 (solute carrier family 20 member 1)
- MAT2A (methionine adenosyltransferase 2A)
- PLS1 (plastin 1)
- CRYBB2 (crystallin beta B2)
- SLC35B1 (solute carrier family 35 member B1)
- HSD17B4 (hydroxysteroid 17-beta dehydrogenase 4)
- NDUFAF5 (NADH:ubiquinone oxidoreductase complex assembly factor 5)
- TCL6 (T cell leukemia/lymphoma 6)
- NTS (neurotensin)
- CLTA (clathrin light chain A)
- MYLK3 (myosin light chain kinase 3)
- FGD1 (FYVE, RhoGEF and PH domain containing 1)
- EIF3F (eukaryotic translation initiation factor 3 subunit F)
- NAXD (NAD(P)HX dehydratase)
- GYPE (glycophorin E (MNS blood group))
- DENND5A (DENN domain containing 5A)
- LMNA (lamin A/C)
- ALPI (alkaline phosphatase, intestinal)
- CDR1 (cerebellar degeneration related 1)
- UBXN1 (UBX domain protein 1)
- FETUB (fetuin B)
- SART3 (spliceosome associated factor 3, U4/U6 recycling protein)
- COPB2 (coat protein complex I subunit beta 2)
- PSMB5 (proteasome 20S subunit beta 5)
- ARL2 (ARF like GTPase 2)
- EDEM2 (ER degradation enhancing alpha-mannosidase like protein 2)
- LAG3 (lymphocyte activating 3)
- GABRB3 (gamma-aminobutyric acid type A receptor subunit beta3)
- GPATCH3 (G-patch domain containing 3)
- PPP4R3B (protein phosphatase 4 regulatory subunit 3B)
- KCNB2 (potassium voltage-gated channel subfamily B member 2)
- MRPS16 (mitochondrial ribosomal protein S16)
- MEF2C (myocyte enhancer factor 2C)
- ATP11A (ATPase phospholipid transporting 11A)
- HTR7 (5-hydroxytryptamine receptor 7)
- WNT6 (Wnt family member 6)
- FGF23 (fibroblast growth factor 23)
- RNF8 (ring finger protein 8)

Decreased expression (61):
TOPBP1, METRN, CLDN7, PCDHA9, LAMA4, RAB11FIP2, MCM6, LYN, YIF1B, BTN1A1, KRT19, MIR9-1HG, PCCB, PARD6B, PSMD4, XYLT1, MRPS2, QPRT, DNPEP, ATR, ZNF85, CDC20, CCNP, CETN1, SP140L,
TK1, CUBN, ANGPTL2, SLC25A36, FGFR2, SRCAP, CD99, PCDHGA10, CHRDL1, KCNMB1, PLCB1, GSTM5, C1QTNF3, ITIH5, KIR3DL1, YBX2, SLC13A3, ERCC4, TCP10L, ALDOA, LINC00574, PTK2, PAGE4, DCC, ZNF136,
ECM2, UBQLN4, SEC31B, ABAT, LYZL6, DERA, MSL2, ZNF117, BATF3, RAP2C, SP100

Gene set: BRD-K52276780
